Organism: Homo sapiens
Source: Enrichr library FANTOM6 lncRNA KD DEGs
Set type: genes differentially expressed after knockdown, knockout, mutation or overexpression of the named gene
Resource: https://fantom.gsc.riken.jp/6/

Up-regulated or higher (679):
PSAP, TMEM202-AS1, LNROP, PPP1R3G, LPIN3, IFT74, CES2, NEURL4, ZSCAN18, GPC1, ZNF79, TRIM47, STAT6, SBDSP1, ZFP90, MGARP, LMCD1, PSTPIP2, SHC4, SPAAR, WNT2B, CIDECP1, ZNF567, VIT, SPAG4,
SERPINE2, GSR, PCSK4, DVL2, TKFC, NFKBIE, PLXNB2, SMPDL3A, ANAPC13, ANKRD53, MMP2, RAB23, CSAD, DCP1B, RNF113A, PRTG, FBXO32, TRMT2A, PRDM11, LRRC8D, PLXNB3, RRAD, MUC1, SLC9A1, SLC39A8,
RIOK3, ANKRD42, CREBRF, TIPARP, ZNF442, ARRDC2, SLC26A11, CDKN1C, SMOX, SUPT7L, SNRK, RGL2, RHBDD2, ATP13A2, HECA, ZNF181, DGKA, RTL5, METRN, ARMC5, SLC67A1, TMEM161A, RNF103, SOD3, CITED2,
GPSM3, DCN, FIBIN, STRIP1, TRIM52, ZNF337, SLC30A1, FBXO6, ATG2A, RETSAT, GOLGA4-AS1, AGRN, AIP, ID2, TBC1D2, SOX6, NKAP, TSPYL2, STING1, PER2, SLC50A1, MXRA8, ISCU, HHEX, UGCG,
FDXR, XDH, GPRC5B, DNAH7, PROCR, LTK, IFIT3, PRCP, LYST, MIR3189, FTL, ZNF780A, BLOC1S3, SELENBP1, CIRBP-AS1, ZNF737, TAP1, IFIT1, GDPGP1, GPR108, ZNF561, SULF2, FLRT3, DGAT1, SELENOM,
RBKS, TES, NUAK1, CD36, BCL2L1, ZNF506, GDPD5, ID3, SLC38A2, CLDN1, ALDH1A2, TRIP10, NUDT4, CDA, CCAR2, LACTB, EIF5, KDM8, FLNA, MIR4664, S1PR1, FGF2, TSC22D3, AMIGO2, SUSD6,
SNX33, VSIR, ASPN, PHF12, TNFRSF14, MUC12, TCP11L1, SIX5, PRPF40B, PRKAB2, TUFT1, DCLK2, S100A3, PDHX, EIF4EBP3, RBM33-DT, AMOTL2, TBKBP1, ARID5B, COL7A1, ABTB2, SLC38A4, HIPK1, OGFRL1, ATP6V1E2,
CRIP1, CYB5D1, ZNF860, WASL, RHBDD3, SOD2, MEF2D, NABP1, TOB1, UBQLN1-AS1, NDRG1, GFRA1, AKAP8L, FRMD8, BCAR1, NINJ2-AS1, EEA1, GCC2, ZDBF2, SNORD84, HMOX1, BHLHE40, SPMIP4, SUPT5H, E2F7,
RASL11A, APLP2, KLC2, TPBG, TIMP4, MROH6, ATOH8, PLD6, AGAP11, CMBL, ZNF189, UBE2H, HSPB1, STAT3, CIPC, FUOM, VPS37D, NRG1, RAB11FIP1, STON2, FAM50B, RUNDC3A, SLC12A7, FAT1, WNT2,
ITSN2, HEXIM2, SLC35F5, RAB27B, EPHA2, LMBR1L, OBSCN, FOXK1, BRIX1, RB1CC1, LINC01503, DYRK3, KLF2, PHLDA3, AK1, DHX30, DENND2C, CDIP1, CYP7B1, DCTN1, ZBTB43, METTL27, DENND6B, EPHB3, DNAI3,
GM2A, HLA-E, BDNF, IRS1, AFG2A, BCAM, PAPLN, ARSA, RAB30, GNAI1, ACAD11, ZC3HAV1, ERBIN, VWCE, AQP11, YBX3, ZNF804A, SERPINB10, LURAP1L, ANKRA2, ATF5, ZNF432, CD44, FBXO30, TRAF4,
NBEAL2, PPP1R13L, TSPAN4, HDAC10, UGDH-AS1, ZBTB34, TINAGL1, IL6R, NAPRT, ZNF286A, TMEM179B, RARRES2, ADAMTS5, ZNF615, ADAMTS19, PRKD2, LRP10, ABCD1, TRIM39-RPP21, TMEM59, TEP1, DLX2, GPCPD1, ZNF296, NFKBIZ,
SSH3, MIR378D2HG, IRF2BP2, RUNDC1, ACSS2, DCUN1D3, MDM2, TENT5A, COMTD1, TM2D3, LENG1, KDM5B, MAMDC4, TRIM41, RNF19B, PEX12, KRT7, CEP290, LRP1, PDCD4, ZNF304, TCEA3, AMOT, WHRN, MN1,
ZNF671, PTCH2, PRKCD, ATP13A1, ZKSCAN7, TSSC2, TPPP3, AHNAK, FMNL1, MC4R, MIR137HG, TMEM240, SESN2, COQ8A, PLCD3, ZNF385A, MAN2B1, SEC14L1, BTG2, BRWD3, NFKBIA, BCL9L, RHOB, ATP6AP2, ZNF584,
PHLDB1, LDB1, ATP2B1, FGF11, TANC1, THAP5, G6PD, TMEM9B-AS1, KCTD11, KAT2A, CEBPD, PLSCR4, KRT81, CREB3L1, ZNF311, FRMD6-AS2, ZNF621, LYPD6B, MOSPD1, ANKRD24, TNFRSF10B, NAALADL1, YTHDF3, AHNAK2, CCNL1,
LAMA5, CACNB1, GPRC5A, BBC3, LOC101928160, NOTCH1, DTWD1, KLC4, POLD4, FGF7, STXBP2, MED12, SLC25A15, GDF5, TNNT1, AVPI1, NKAPL, PLEC, PDE5A, NOS1AP, NFAT5, TYMP, HRCT1, SLC49A3, PHLDB3,
CFL1P1, PPME1, VEGFC, DDB2, NR4A2, BET1L, ZNF786, ZNF841, ZNF560, DUSP10, TP53INP1, IGFBP6, HIP1R, NYNRIN, HBP1, SLC16A14, ERCC5, IFRD1, AASDHPPT, ZNF702P, MPV17L, LHB, LOC105371348, SMIM43, LMNTD2,
CYP1B1, ABTB1, DIS3L, SOX13, ARID3A, SQSTM1, TAF7L, FRS2, UVSSA, HEATR6, DNAAF19, CCNK, BAG1, GRINA, STOM, SIDT2, ETNK2, IRF2BPL, SERPINB2, SEMA3B, ADGRE2, INKA2-AS1, DTX4, SYNPO, EPAS1,
ELL2, TNFRSF10D, ADIRF, TNFRSF10C, TUBB3, DNAH5, GADD45A, TFAP2A, CDKN1A, ADAMTS9, HSPB8, DCAF5, EIF4A2, PRPSAP2, PGF, ZSCAN32, HLA-A, TCF7L1, TP53I3, DIO2, SESN1, TRIAP1, NR1D1, EPS8L2, CDC42EP2,
LAMB2, ISYNA1, ZNF22-AS1, AMZ2, IRAK2, SLC4A11, NFS1, QNG1, TGFB3, POMC, NINJ1, C8orf58, OPLAH, ZNF441, IFIT2, PBXIP1, TCF21, LOC100134368, ZNF616, BIVM-ERCC5, ADAMTS7, MIR4422HG, SLC29A3, VILL, PPT2,
WFDC21P, MIB2, ST6GALNAC4, CTSD, MALAT1, PIDD1, MGST2, ANKRD37, ADAMTS1, PATZ1, EPS8L1, C16orf86, NPC1, BAG3, TIGAR, GANC, PLIN2, ZNF563, RGS11, JUP, SACK1H, PPM1D, TLE1, ITPKC, RCOR2,
CSF1, IFI30, CACNA2D4, OSCP1, B3GNT8, CCDC159, DEPDC7, NUDT7, EREG, CBLN3, SPATA20, FTH1, MXD4, SNORD42B, ALAS1, GLCCI1, SLC48A1, DSEL, ACSS3, TCP11L2, APBB3, ACER2, COL5A2, ATP2B1-AS1, IBTK,
CENATAC, ZNF10, RPL23AP82, LINC-PINT, SLC16A4, PPP3CA-DT, PLEKHF1, UNC5B, SLC40A1, PPP1R26-AS1, CCNDBP1, PYM1, AMZ2P1, POLR2A, PLK2, TNFAIP2, RASA4B, ABCB6, TRIP6, EFNB1, INSYN1, KDM4B, RND3, CLU, ZFAND4,
MGAT5B, DHRS7, KIF27, FRMD6, VAT1L, AKIRIN1, PLK3, PPT2-EGFL8, GPX1, SMPD3, APOBEC3C, PLCD1, PPP1R3C, TRIM66, TMEM91, TMEM150A, ANKRD46, AJUBA, ALS2CL, PIP5KL1, CEP68, DHX58, NBR1, HOXA11, LINC02762,
LRRN3, HGS, CD248, CHRM2, USP11, RUSC2, WNT3, STK38L, FAM187A, CUL7, PNRC1, TXNRD1, GDF15, TGFB2, SGK1, CCDC68, PHLDA2, SGSH, PORCN, NPY, KIF23-AS1, ATOSB, ZNF233, LRATD1, JUNB,
ENAH, LYNX1, TTC21A, ZNF655, GPR85, IFT122, PLTP, RBM24, SNHG11, ERCC6, ADAM8, IL6, FBXO44, IER5, ZNF524, FAT4, TM7SF2, TMEM238, ZMAT3, EDNRB, GASK1B, SST, CHRNB1, WDR26, ZNF211,
THBS3, DEAF1, RBAK, LINC00863, APTR, ASB7, PRKAB1, UNC5B-AS1, ZNF774, DGKQ, LRRC56, PYCARD, PTPRU, PELI1, ADGRG6, ZKSCAN1, ALDH3B1, FADS1, PDCD6IP-DT, CROT, DYNC1H1, YPEL3, ZNF558, PSMC4, INKA2,
OTULINL, DKK1, LINC00632, ZNF106

Down-regulated or lower (1101):
ACAT2, ACBD7, ACO2, ACOT13, ACYP1, ADAM23, ADAMTS2, ADAMTS3, ADCK1, ADGRA3, ADK, ADORA2B, AFG3L2, AFMID, AGAP2-AS1, AGO1, AGTPBP1, AIG1, AKT3, AKTIP, ALDH1L2, ALG14, ALG8, ANK2, ANKRD13C,
ANKRD17, ANKRD26, ANKRD36C, ANO6, ANTKMT, APCDD1L, APOBEC3B, AR, ARB2A, ARHGAP22, ARHGEF10, ARHGEF26, ARHGEF39, ARL13B, ARL2BP, ARL3, ARL4C, ARMH4, ARRB1, ARRB2, ARSK, ASAP1, ASCC1, ASF1B, ASNS,
ASPHD1, ATAD2, ATAD5, ATF6, ATG10, ATL1, ATP11A, ATP2A1-AS1, ATP5MC1, ATP6V0E2, ATXN10, AUNIP, AUTS2, AVEN, B3GALNT1, BACE1, BBOF1, BBS2, BCAT1, BCL2L12, BCL7A, BCL7B, BCR, BEND6, BHLHE41,
BHMT2, BICRAL, BIRC5, BLM, BLTP2, BMAL2, BNIP1, BOLA1, BORCS5, BORCS7, BPHL, BPNT1, BRCA1, BTBD10, BTN3A2, BUB1B, C11orf58, C1orf21, C1orf54, C21orf58, C3orf70, C4orf33, C5, C5orf34, C9orf40,
CA12, CAB39L, CAMK1D, CAMK2N1, CAMK4, CASP8AP2, CATSPERT, CBR3, CBX1, CBX2, CBX5, CCBE1, CCDC120, CCDC125, CCDC138, CCDC167, CCDC169, CCDC169-SOHLH2, CCDC24, CCDC34, CCDC82, CCDC92, CCM2, CCNE1, CCNE2,
CCNJL, CCP110, CCSAP, CD99L2, CDC25C, CDC45, CDC6, CDC7, CDCA3, CDCA5, CDCA7, CDCA7L, CDH4, CDK1, CDK14, CDK15, CDKAL1, CDKN2A, CDKN2B-AS1, CDKN2C, CDKN2D, CDKN3, CDT1, CELF2, CENPF,
CENPH, CENPI, CENPK, CENPM, CENPN, CENPO, CENPS, CENPS-CORT, CENPU, CENPV, CENPW, CEP135, CEP15, CEP170, CEP295, CEP41, CEP72, CEP85, CEP97, CES4A, CFAP20DC, CFAP263, CFAP299, CFAP410, CFAP46,
CFD, CFH, CHAC2, CHAF1A, CHAF1B, CHIC1, CHRAC1, CHRNA5, CIP2A, CISD1, CKLF, CKLF-CMTM1, CLDN22, CLDND2, CLEC2D, CLGN, CLIC4, CLIP4, CLSPN, CMC1, CMIP, CMTM4, CMYA5, CNTLN, CNTNAP1,
CNTRL, COA1, COA8, COG6, COL15A1, COL21A1, COMMD10, COMMD7, COQ2, CORO2B, COX17, COX18, CPEB1, CPLANE1, CPPED1, CPS1, CPXM2, CRADD, CREB5, CRYBG3, CSTPP1, CTBP2, CTDSPL2, CTNNAL1, CTNNB1,
CTPS1, CTSO, CUX1, CUZD1, CXCL14, CYB5R5, CYCS, CYP2U1, DAAM2, DAB1, DANT2, DBNDD1, DCLRE1A, DCLRE1B, DCTPP1, DDR2, DDX11, DDX11-AS1, DDX39A, DEK, DEMA1, DENND11, DENND1A, DENND2A, DGKG,
DHFR, DHODH, DHRS13, DHRS7B, DHX32, DIAPH2, DLL3, DMC1, DMGDH, DMXL2, DNA2, DNAAF10, DNAJC10, DNAJC9, DNM3, DOCK1, DOCK4, DPH5-DT, DPY19L1, DPY19L2, DPY19L2P2, DPYSL2, DSCC1, DSN1, DTD1,
DTL, DTWD2, DTYMK, DUSP22, DYM, DYNLT1, DYNLT2B, DYRK4, E2F1, E2F8, EBF1, EBP, EEF1E1, EEF2KMT, EFHC1, EFL1, EGR1, EIF2B3, EIF3E, EIF4E, ELOVL6, ELP6, EMB, EMC9, ENDOD1,
ENOX1, ENPP2, ENPP4, EPB41L3, EPHB1, EPS8, ERFE, ERI1, ERICH5, ERLIN1, ERMAP, ERO1A, ESCO2, ETV1, ETV4, EVC2, EVL, EXD2, EXO1, EXOC4, EXOG, EXOSC8, FABP4, FABP5, FAHD2A,
FAHD2B, FAM111A, FAM111B, FAM120B, FAM120C, FAM124A, FAM151B, FAM161A, FAM171A1, FAM216A, FAM228B, FAM24B, FAM53B, FAM66B, FAM86C2P, FAM86HP, FAM89A, FANCB, FANCI, FANCL, FANCM, FARSB, FAXC, FBLN7, FBXO4,
FBXO43, FBXO5, FDPS, FEN1, FGF1, FGF13, FIGN, FIGNL1, FIRRM, FKBP5, FOCAD, FOXN3, FRMD3, FTO, FUBP1, FUT8, FZD3, GABPB2, GALNT1, GALNT10, GALNT2, GALNT6, GAP43, GEM, GEMIN2,
GEN1, GGCT, GGCX, GHR, GINS1, GINS2, GINS4, GJC1, GLIPR2, GLIS3, GLRB, GLYATL2, GMDS-DT, GMNN, GMPR, GNPNAT1, GOLGA4, GOSR1, GPATCH11, GPC6, GPR107, GPR137C, GPR153, GPSM2, GPT2,
GRIK2, GRK3, GSTM3, GTSE1, GVQW3, H1-1, H1-3, H1-4, H1-5, H2AC11, H2AC13, H2AC21, H2AC25, H2AC7, H2BC11, H2BC12, H2BC12L, H2BC15, H2BC18, H2BC4, H2BC5, H2BP1, H3C12, H3C15, H3C4,
H4C11, H4C3, H4C8, HACD1, HACD3, HADHB, HAT1, HAUS5, HCP5, HDHD3, HEATR3, HEATR5B, HEMK2, HERC6, HIBADH, HIBCH, HIP1, HIRIP3, HIVEP3, HLA-F-AS1, HLX-AS1, HMCN1, HMGB2, HMGN2, HMGN3,
HMMR, HMOX2, HPRT1, HSD17B12, HYKK, HYLS1, IAH1, IARS2, IDH2, IDNK, IFI27L1, IFT25, IFT52, IFT80, IGF2BP3, IGFLR1, IL17RD, IL4I1, IMMP2L, IMPACT, INCENP, INSYN2B, INTS7, IPO7, IRAG1,
ITGA10, ITGA6, ITGB3BP, JAM2, KCNAB3, KCNE4, KCNT2, KCTD12, KDM2B, KIAA0825, KIAA1671, KIF15, KIF16B, KIF20B, KIF9, KIRREL3, KISS1, KLF12, KLHL22, KLHL29, KNL1, KRCC1, KRTAP2-3, L3MBTL1, LARP1,
LARS2, LAS1L, LASTR, LBR, LCE2A, LHPP, LIFR, LIG1, LIN9, LINC00327, LINC00517, LINC00856, LINC00910, LINC01085, LINC01397, LINC01572, LINC01775, LINC02018, LINC02693, LNPEP, LOC100130691, LOC100288637, LOC101927480, LOC105369187, LOC105376805,
LOC107984450, LOC122526782, LOC124902718, LOC124904154, LOC374443, LOC401312, LOX, LOXL1, LOXL1-AS1, LPP, LRIG1, LRR1, LRRC51, LRRC58, LRRCC1, LSAMP, LSM4, LSP1P4, LTAP1, LYRM1, LYRM4-AS1, MACROD2, MAD2L1, MAD2L2, MAGED4,
MAGI3, MAGOHB, MAN1A1, MANCR, MAP1B, MAP2, MAP3K4, MAP4, MAPRE1, MARCHF7, MCCC1, MCM10, MCM2, MCM3, MCM4, MCM6, MCM7, MCM8, MCOLN3, MCTP1, MCUB, ME3, MEF2C, MEF2C-AS1, METAP1D,
MFHAS1, MGAT5, MGLL, MGMT, MID1, MINDY4, MIPOL1, MIR3143, MIR3912, MIR924HG, MIS18A, MIS18BP1, MLEC, MLH3, MLPH, MMS22L, MND1, MNMIP1, MOCOS, MOCS2, MPHOSPH9, MREG, MRGBP, MRPL14, MRPL48,
MRPS25, MRS2, MSH2, MSRA, MT1E, MT2A, MTBP, MTCL2, MTERF3, MTFP1, MTFR2, MTIF3, MTND6P22, MTRFR, MTX2, MXD3, MYB, MYBL2, MYCBP, MYH10, MZT1, NACAD, NALF1, NAP1L4, NASP,
NAV2, NBEA, NBPF1, NCALD, NCAM1, NCAPH, NDNF, NDUFS4, NEDD4, NEGR1, NEIL3, NELFCD, NET1, NETO2, NEURL1B, NF2, NFIA, NFIB, NFYA, NHLRC2, NHSL1, NIPAL2, NLGN1, NOTCH2, NOX5,
NPHP1, NPTX2, NR2C2AP, NR2F1-AS1, NR2F2-AS1, NREP, NRGN, NRSN2, NSRP1, NT5C3B, NT5DC3, NTAQ1, NTM, NTNG1, NUCKS1, NUDT1, NUDT16L1, NUDT8, NUF2, NUP62, NUP85, NUSAP1, OBI1, OCLN, OIP5,
OPCML, ORC1, ORC6, OSBP2, OSBPL6, OSTM1, OXCT1, OXTR, PABIR2, PALM2AKAP2, PAM16, PAQR4, PAQR8, PARP6, PARPBP, PARVB, PAXBP1, PAXX, PBK, PCCB, PCDHGA12, PCED1B, PCK2, PCLAF, PCM1,
PCOTH, PDCD2L, PDCD5, PDE3B, PDGFRL, PDIA5, PDK3, PFAS, PGGT1B, PGLS-DT, PGM1, PHACTR1, PHF19, PHGDH, PIAS1, PIF1, PIMREG, PIN4, PINX1, PITPNA, PITPNC1, PKMYT1, PKP4, PLA2G12A, PLEKHA8P1,
PLK4, PLS1, PLXDC2, PM20D2, PNMA8A, POC1A, POC1B, POC1B-GALNT4, POGLUT3, POLA1, POLA2, POLB, POLD1, POLD3, POLE, POLE2, POLE4, POLR2I, POLR3G, POP5, POPDC2, POU6F1, PPARA, PPIH, PPP1R12C,
PPP1R35, PPP1R3F, PPP2R3C, PPP2R5C, PRADC1, PRC1, PRELID2, PRICKLE2, PRIM1, PRKACB, PRKCE, PRKDC, PRMT2, PRR11, PRR5L, PRR7, PRTFDC1, PSAT1, PSD4, PSMA3-AS1, PSMB2, PSMC3IP, PSRC1, PTDSS1, PTGFR,
PTPN3, PTPRK, PTS, PTTG1, PUDP, PWWP3A, PXDN, PXMP2, PXYLP1, QTGAL, R3HDM1, RAB11FIP2, RAB27A, RAB31, RAB33A, RAB3IP, RAB7A, RABGAP1L, RABIF, RABL3, RAD51, RAD51AP1, RAD51B, RAD51D, RAD54B,
RALGPS1, RALY, RAPH1, RBBP7, RBBP8, RBL1, RBM26, RBM3, RBMXL1, RCAN1, RCAN2, RDH5, RECQL4, RERE, REXO5, RFC2, RFC3, RFC4, RFC5, RFX8, RFXANK, RFXAP, RGS17, RGS4, RNASEH2A,
RNF121, RNF144A, RNF170, RNF182, RNF213, RNF38, RNU4ATAC, RNU5A-8P, RNU5E-4P, RNU5E-6P, RNU5F-1, RNVU1-15, RNVU1-21, RNVU1-6, RPA2, RPA3, RPL39L, RPRD1A, RPRD2, RPSAP52, RRM1, RRM2, RRP7BP, RSRC1, RTKN2,
RTTN, SAC3D1, SAE1, SAMD3, SAMD5, SAMHD1, SAPCD2, SAYSD1, SBF2, SCAI, SCAPER, SCCPDH, SCML2, SCN5A, SCN8A, SCPEP1, SDHAF4, SDHAP3, SEMA3A, SEMA7A, SETX, SFMBT1, SFXN2, SFXN5, SGCB,
SGSM3, SH3YL1, SHCBP1, SKA1, SKA2, SKA3, SLC18B1, SLC19A1, SLC1A4, SLC25A17, SLC25A21, SLC25A29, SLC25A5, SLC2A11, SLC35D1, SLC35D4, SLC35F2, SLC36A4, SLC39A11, SLC41A2, SLC4A8, SLC68A1, SLC6A17, SLC8A1, SLC9A9,
SLCO3A1, SLFN11, SLX4IP, SMC2, SMCO4, SMIM19, SNHG31, SNHG33, SNRNP25, SNTG2, SNX16, SNX7, SOHLH2, SOS1, SOX11, SOX7, SP140, SPAG5, SPC24, SPC25, SPDL1, SPG21, SPHKAP, SPRY4-AS1, SRBD1,
SREBF2, SRPX2, SRR, SSH2, SSPN, ST3GAL1, ST6GALNAC3, STAMBPL1, STAU2, STEEP1, STIL, STK32C, STK33, STK35, STMN1, STMN2, STX2, STX8, STXBP6, SUGT1P3, SUMO1, SUSD1, SVBP, SVIP, SWI5,
TAF2, TAGLN3, TAPT1-AS1, TBC1D20, TBC1D25, TCF19, TCF25, TCFL5, TCHP, TDP1, TEDC2-AS1, TENM4, TENT4A, TESMIN, TEX264, TEX29, TEX30, TFCP2, TFDP1, TGFBR1, TIFA, TIMELESS, TIMM21, TIPIN, TLCD4,
TLCD4-RWDD3, TLN2, TMEM106C, TMEM116, TMEM117, TMEM120B, TMEM126B, TMEM131L, TMEM35A, TMEM38B, TMEM44, TMEM45A, TMEM47, TMEM63A, TMEM65, TMEM71, TMSB15A, TMSB15B, TMTC4, TOP1MT, TOP6BL, TP53BP2, TPM3, TPTEP1, TRANK1,
TREX1, TRHDE, TRIB3, TRIM52-AS1, TRIM69, TRIM7, TRIM7-AS2, TRIP13, TRMT9B, TRNAU1AP, TROAP, TRPC4, TSHZ2, TSPAN3, TSPAN5, TTC13, TTC3, TTC31, TTLL1, TTLL11, TUBA1B, TUBB, TUBGCP4, TYMS, UBASH3B,
UBE2D4, UBE2E2, UBE2T, UBE2V1, UBE2V2, UBE4A, UBR7, UCHL1, UGGT2, UMAD1, UQCC1, UQCC5, USP1, USP13, USP37, UST, VANGL1, VASH1, VCF2, VDAC3, VEPH1, VLDLR, VPS13A, VPS13C, VPS8,
VRK1, VTI1A, VWA8, WAC, WARS2, WDHD1, WDR37, WDR62, WDR75, WDR76, WDSUB1, WIPF1, WSCD1, WWOX, XPA, XRCC2, XRCC4, XYLT1, YEATS4, ZBTB12, ZC3H10, ZC3H8, ZDHHC1, ZDHHC12-DT, ZDHHC16,
ZDHHC17, ZFAND2A-DT, ZFAND2B, ZFP1, ZMPSTE24, ZNF232-AS1, ZNF236-DT, ZNF251, ZNF367, ZNF391, ZNF428, ZNF449, ZNF483, ZNF492, ZNF511, ZNF575, ZNF664, ZNF664-RFLNA, ZNF695, ZNF713, ZNF714, ZNF799, ZP3, ZSCAN5A, ZWILCH,
ZWINT

Gene set: AC091729.9-ASO_G0229043_07-DEGs
